Gene list: LJP005 HCC515 24H-TG-101348-0.37
Species: Homo sapiens
Database: Enrichr library LINCS L1000 Chem Pert
Set type: genes differentially expressed after treatment with a drug or compound
Resource: https://clue.io/

Up-regulated or higher (31):
- APOD (apolipoprotein D)
- ASNS (asparagine synthetase (glutamine-hydrolyzing))
- ASS1 (argininosuccinate synthase 1)
- ATP11B (ATPase phospholipid transporting 11B (putative))
- BRD2 (bromodomain containing 2)
- CARS1 (cysteinyl-tRNA synthetase 1)
- CD40 (CD40 molecule)
- CHAC1 (ChaC glutathione specific gamma-glutamylcyclotransferase 1)
- CRYAB (crystallin alpha B)
- DHDDS (dehydrodolichyl diphosphate synthase subunit)
- FCGBP (Fc gamma binding protein)
- FHL1 (four and a half LIM domains 1)
- ITGA3 (integrin subunit alpha 3)
- ME1 (malic enzyme 1)
- MET (MET proto-oncogene, receptor tyrosine kinase)
- MT1X (metallothionein 1X)
- MXRA7 (matrix remodeling associated 7)
- NUPR1 (nuclear protein 1, transcriptional regulator)
- PDZK1IP1 (PDZK1 interacting protein 1)
- PHGDH (phosphoglycerate dehydrogenase)
- PJA1 (praja ring finger ubiquitin ligase 1)
- PRUNE2 (prune homolog 2 with BCH domain)
- SCG5 (secretogranin V)
- SEL1L3 (SEL1L family member 3)
- SLC38A1 (solute carrier family 38 member 1)
- SNHG32 (small nucleolar RNA host gene 32)
- SOX11 (SRY-box transcription factor 11)
- SULF1 (sulfatase 1)
- TSC22D3 (TSC22 domain family member 3)
- UCHL1 (ubiquitin C-terminal hydrolase L1)
- ZIC1 (Zic family zinc finger 1)

Down-regulated or lower (46):
- CDH11 (cadherin 11)
- CCL2 (C-C motif chemokine ligand 2)
- SLC27A2 (solute carrier family 27 member 2)
- LRRC17 (leucine rich repeat containing 17)
- MECOM (MDS1 and EVI1 complex locus)
- IFIT1 (interferon induced protein with tetratricopeptide repeats 1)
- DAPK1 (death associated protein kinase 1)
- NR2F2 (nuclear receptor subfamily 2 group F member 2)
- HERC5 (HECT and RLD domain containing E3 ubiquitin protein ligase 5)
- SERPINA3 (serpin family A member 3)
- DNAJC9 (DnaJ heat shock protein family (Hsp40) member C9)
- EPCAM (epithelial cell adhesion molecule)
- HBB (hemoglobin subunit beta)
- GPRC5A (G protein-coupled receptor class C group 5 member A)
- AEBP1 (AE binding protein 1)
- NFATC3 (nuclear factor of activated T cells 3)
- ARPP19 (cAMP regulated phosphoprotein 19)
- DTL (denticleless E3 ubiquitin protein ligase adapter)
- KIF20A (kinesin family member 20A)
- AKR1C3 (aldo-keto reductase family 1 member C3)
- SCGB1D2 (secretoglobin family 1D member 2)
- CXCL12 (C-X-C motif chemokine ligand 12)
- KPNA2 (karyopherin subunit alpha 2)
- ENC1 (ectodermal-neural cortex 1)
- STAT1 (signal transducer and activator of transcription 1)
- ADM (adrenomedullin)
- RGS4 (regulator of G protein signaling 4)
- MAN1A1 (mannosidase alpha class 1A member 1)
- COL10A1 (collagen type X alpha 1 chain)
- TGFBI (transforming growth factor beta induced)
- IGFBP3 (insulin like growth factor binding protein 3)
- CKS2 (CDC28 protein kinase regulatory subunit 2)
- IFI44L (interferon induced protein 44 like)
- TLE4 (TLE family member 4, transcriptional corepressor)
- IFI44 (interferon induced protein 44)
- SUV39H1 (SUV39H1 histone lysine methyltransferase)
- GABRP (gamma-aminobutyric acid type A receptor subunit pi)
- TMEM158 (transmembrane protein 158)
- SFRP1 (secreted frizzled related protein 1)
- CCNA2 (cyclin A2)
- LAMP5 (lysosome associated membrane protein 5)
- TLR4 (toll like receptor 4)
- INPP4B (inositol polyphosphate-4-phosphatase type II B)
- ERAP2 (endoplasmic reticulum aminopeptidase 2)
- RBMS1 (RNA binding motif single stranded interacting protein 1)
- CYP1B1 (cytochrome P450 family 1 subfamily B member 1)
